# A549 S3I-201 100NM 24H

Organism: Homo sapiens
Source: Enrichr library Sciplex Drug Perturbation Signatures 2025
Set type: genes differentially expressed after treatment with a drug or compound
Resource: https://jaspar.elixir.no/

Up-regulated or higher (500):
DOCK5, BAZ1A, TOM1L1, MRPS34, SEC62, IFT140, MED24, GCLM, BCAS4, CAP1, GOLGB1, MIDN, SLC31A1, CLASRP, RABL6, RBMX, CANX, HSP90AA1, OSBPL3, CENPE, TRA2B, MISP, KDM2A, GPS2, KIF18B,
GARRE1, ACADVL, PROC, FBXW7, CDK5RAP2, ZKSCAN1, PUM1, ANKRD27, MAP3K13, AKR1C3, WDPCP, SLC37A3, MAP3K20, RNPS1, GSK3B, SIK3, HSP90B1, KIF18A, ASXL2, ENO1, RPS23, CTCF, SELENOF, PPP2R5C, PECR,
ROBO1, KRT81, STX8, EDF1, MYL6, ASPM, NCBP1, UBE2E3, MACF1, SRPK2, CDYL, COL5A2, TXN2, CLNS1A, S100A10, CLASP1, BAG3, MORC4, MED13, UBE2E2, LASP1, AMOTL1, MICU1, BRWD3, SLC23A1,
COXFA4, PHGDH, RAB34, METTL8, IFRD2, CSNK1G1, DNAJC9, UCHL1, TAF15, NCOA3, ZFC3H1, CEP83, IMMP2L, FAM13B, NDUFS8, UTRN, TACC3, MTA3, AKIRIN1, EML2, PACSIN2, NRP1, DNAJA1, PES1, RACK1,
ETV4, ARPC4-TTLL3, SLC7A5, RBM47, ATP5MF, COL26A1, CEP290, ANXA1, HEATR5A, PHF3, SMOX, PRKD2, PLEC, SMYD4, SUPT5H, WDFY2, BPNT2, TBCA, NEK10, WAC, PSMD1, PFN1, DCTN1, MYO1E, PRDM2,
MTBP, SH3PXD2A, ARHGAP29, NUP155, HP1BP3, RPSA, HSPH1, CELSR1, TTC23, FGD6, AGO2, PPP4R1, MFSD6, CADM2, MELTF, MACROH2A2, DENND5B, BLVRA, MED13L, NUFIP2, SLC1A5, FAT1, DEK, EMC10, PCDH9,
SVIL, DDX18, ELOC, PRKCE, ZDHHC20, CCT3, DIAPH1, SFTPA2, SLC7A11, PPM1B, RREB1, LCOR, TRPM7, FTL, DDX6, AKAP8, OSBPL8, KIF5B, NCOA6, SEMA3A, XRN2, IGF2BP1, YDJC, MPG, GCN1,
NFE2L1, CORO1B, AREG, STOM, LDAH, SNTB2, COPB1, SCAPER, TMSB4X, RPS8, VPS37A, FKBP15, CWC27, NCBP3, SLC25A13, PARD6B, PTGES2, PFKFB3, RAPGEF1, KIAA0319, RAB10, BORCS5, MAP1B, STRN, SAMD4B,
CREBBP, GIT2, ATP6V0A1, ADD3, PLPP2, RPL23A, ITFG1, HARS1, CLIP4, RNF216, WWTR1, UPF2, SVEP1, CASP8AP2, MIB1, DST, CCND1, PSMF1, COX6A1, OGA, EIF4G1, FLNB, FNBP1L, BTN3A3, PHLPP1,
USO1, SLC35F6, MZT2A, CDT1, MRPL1, GFUS, RORA, HMGA1, TRPC4AP, LAMC1, CAMK1D, ZNFX1, TBC1D2B, RAD51B, UTP20, SCAF1, PRPF8, SKIC3, RAB1A, ITPRID2, PDE4D, CDK17, KIAA1671, PHC3, PDXK,
KIF11, OSBPL1A, CYFIP1, MAPK14, EXO1, BICD1, CCDC88A, TEAD1, HSP90AB1, CNN2, CHORDC1, CENPF, ACACA, TPR, SYNE2, MAPKAP1, BASP1, CDC42SE2, ANLN, TUBB4B, SYPL1, PIBF1, EIF4B, BUB1, RPL23,
MYL12B, KPNB1, SMIM44, SLC16A1, CMSS1, KIF21A, PUM3, NIPA1, SRPK1, YIPF5, CEACAM6, EXT1, SEC31A, PMEPA1, MBNL1, ARHGEF12, PRRC2B, LARP4B, SEC23IP, UBE2H, HDGF, PSME3IP1, USP54, CCNT1, MKI67,
RALGAPA2, COQ8B, DNAJC1, CMTM8, CCT2, CMTM7, DEGS1, MAP4, HMMR, SEMA3C, COG5, PRR12, MIEN1, EYA4, RPL13A, NUP93, WWC3, ST13, SHCBP1, HOMER2, CAPZB, SLIT3, TBX18, KRT8, WDR43,
EIF5AL1, TRIM9, TNRC6B, SERINC1, SBNO2, DNAJC5, GDI2, FLNA, BARD1, SET, CHN1, KMT2E, SIL1, GART, CLU, GRB2, AK1, CSTF3, CMIP, TRAM1, LDLR, RCOR1, SPTBN1, GDE1, HNRNPU,
GAPDH, LAMA5, AKAP13, CALU, KNL1, RBFOX2, EIF3A, EIF5B, IGF1R, DIAPH3, LGR4, EEF2, MTF2, AP2A2, GTF3C1, LDHA, PANK2, IPO8, KRT18, PRPF38B, CTDNEP1, MYCBP2, CARMIL1, YIPF1, RPL29,
SRSF7, SMAD6, MYO18A, BBS4, GNAL, KIF4A, SYNE1, PRP4K, TNFRSF11A, TOGARAM1, RPL38, CENPP, TGOLN2, NUP107, CBX5, VIM, ARHGAP35, EFTUD2, KRI1, TRIM13, SFT2D2, FGG, SCAF11, FARSB, PPME1,
TTC19, TMTC3, HNRNPAB, RNASE12, TOP2B, RPL7, AKR1C2, LRIF1, TUBB, TPI1, EIF4E, SLC27A2, SEPTIN9, GNPDA1, MCFD2, C1S, DDX46, RALY, SPC25, TOP2A, GPATCH8, RPS29, DCBLD2, HORMAD1, ZRANB3,
TCAIM, CLSTN1, FBXL2, ATAD2, SCARB2, POLG2, DSG2, ITSN1, GALK2, GNB1, UBL4A, NCEH1, LGMN, DDI2, KIF2A, BMP6, HIBCH, MGME1, GSTP1, XRN1, MAP7, CAPNS1, DPYSL2, PSMB6, RBM15,
CHST11, RPLP1, RSRC1, VGLL4, AKAP12, PHF12, RTN4, CNOT4, TUBA1B, GTF2I, ALDH3A1, HUWE1, MBD4, GTF2IRD1, PPP1R10, HMGA2, MYH9, SUPT3H, BSG, TMPRSS4, TMEM106B, TGFBRAP1, ATP5F1B, ACTN4, PSMC3,
RPL10A, SCD, WDR33, NUP153, ERGIC1, PRPF40B, PHF20, WNK1, EIF3B, NRIP1, PTPRK, CHD9, ASH1L, CAVIN1, ARMH3, PIK3C2A, CDCA3, TPM3, TCF7L2, DENND1A, KMT2A, ADGRG6, B3GNT2, ARID4B, SF3B3

Down-regulated or lower (500):
SETBP1, CCT5, RPL18, SYBU, SQSTM1, BCL2L1, SMARCC1, GRAMD1B, CUL4A, CPLANE1, ERBB3, RPS24, LPGAT1, LSG1, TTC28, ZBTB38, CUX1, FANCI, FRMD3, CA12, TNPO1, PLSCR4, RARRES1, PLA2G4A, AKR1C1,
FCHSD2, DLGAP3, IARS2, SETD7, USP32, CNTNAP3B, PPIB, RHBDD3, MAP4K4, CDKAL1, POLR1A, TNIP1, NEO1, PPFIBP1, PRKD1, EHBP1, TXNRD1, ANKRD44, PVR, SLC45A4, KLF12, PI4KA, PCYOX1, KLF3, PLCB4,
GALNT15, PDE3A, TJP1, BCAS1, CHGB, RHOA, TRAP1, TLK2, RPS18, CD55, NUMB, PLD3, GLG1, CD44, XPR1, TRA2A, FN1, CCNI, USP48, HELLS, UBE4B, SMURF2, FCGBP, TRIM66, AMBRA1,
ABCC2, DGUOK, MYO10, SERINC3, PTPN3, SLC12A2, VSIG10, PLEKHH2, MAVS, PSMD8, MORF4L2, EVA1C, PITPNA, SNX9, LPP, REV3L, RPS19, PTPRM, NFATC2IP, ST3GAL5, MLPH, SCRN1, SLC16A4, TUBGCP5, SIPA1L3,
KATNIP, TOMM40, PRELID2, MGRN1, AFF4, PDE8A, LNPEP, PDK4, CD99L2, ASAP2, ALCAM, RPS3, GABRB3, PRKCSH, NRCAM, CCNYL1, SUZ12, TOP3A, MUSK, ABCC1, H3-3B, TPM1, RHOBTB3, FAM222B, BLVRB,
CACNA2D1, SLMAP, ASAP1, MAP4K3, DDAH1, ALDH2, FAM120A, ZSWIM7, NRG1, CKAP4, PLAA, AP1S3, BMPR1B, GRN, CCNL1, NTN4, ZNF518A, POFUT3, HIPK2, CSGALNACT1, PSME4, TRIO, FOXK1, ACYP2, UBAP2,
RPS27, PCLO, CSTPP1, PDPR, SLC38A2, HNRNPM, UBE2D2, LOC112694756, KMT5B, ALDH3A2, PPP4R3A, FOXP1, TM4SF20, DDX52, ADAMTS10, ARFGAP3, TCF12, CAMKMT, RBM41, GULP1, USP36, RAPH1, SPPL2A, HNRNPA2B1, NSMCE2,
TPM4, RPL32, ANKIB1, ORAI2, SH3RF1, SUMF1, ITGB5, CNNM1, CERS6, AGAP1, DIP2B, SELENOI, RNASE1, FHIT, NBEA, CTNND1, CTSD, TGFBR2, FOSL1, YIPF4, EGLN1, GCLC, NEDD4, USP3, XPO7,
NAMPT, IKBIP, SCAMP1, SMARCC2, VPS35, IRS2, MGA, CST1, WDR26, GPCPD1, MTUS1, MMS22L, HIP1, ST6GAL2, THOC2, EML4, CLHC1, RNF121, CLINT1, NUP98, SND1, VPS50, PTPRA, GCNT2, SAE1,
IGBP1, ARL4C, SETD5, S100A4, KLHL5, ARHGEF28, UBTF, ELL2, SEC63, CP, GPR39, RBM6, PLCB1, PRKAR1B, CPT1A, RIN2, THRB, TMEM131, AKR1B1, PCNX1, PTK2, EPHX1, NBPF15, ELF3, GATAD2A,
CLASP2, RPL28, IBTK, GGNBP2, SF3B1, WWP2, RNF145, MGLL, PCDHB16, DSTN, PI4KB, HS2ST1, SCN8A, THEM4, ZNF438, SLC30A5, PHKB, EXOC6B, EPB41L1, ARHGAP12, AVL9, CYSTM1, CRTC3, KANK1, KIFC3,
SEC11A, NPRL3, PPDPF, RNF19A, ARHGAP5, LGALS3BP, C5, ABTB3, PLD5, UNK, SRSF11, NFAT5, SSH2, DSN1, DHRS3, PCGF6, FGA, AKT3, AFTPH, PHF21A, PRMT7, ATXN1, RTTN, TM9SF3, PPP1R13B,
ZNF282, SLC39A11, MIS18BP1, CARNMT1, USP34, CYP4F3, PTAR1, HGD, SINHCAF, FBH1, CLIP2, BIRC6, RPL12, RPL6, SNRPD2, ZFHX3, ACVR1, HMGCS1, THSD4, PHTF1, GMDS, SMAD3, SOCS5, PPP1CA, TM4SF4,
TSPAN14, TMEM178B, TBCK, DNAJC22, KIF13A, VTI1A, PUS7, BBX, ATP1B1, FMN1, SPIDR, MAP3K1, QRICH1, ENTPD6, CDK19, ALDH3B1, AGR2, CSNK2A2, REEP3, HCFC1, ANK3, ANXA7, SUPT6H, PPP1R9A, PDE7A,
ZC3HAV1, SLTM, SERINC5, SMAD2, SEM1, BAIAP2L1, SPRED2, UPF3B, RPS6KB1, TCP11L1, RNF168, ZBTB35, AP1G1, ANKRD17, HIF1A, MPDU1, AKAP9, CUL5, WWOX, TOM1L2, XBP1, ARL15, NF1, ZMYM2, DTNB,
FAM107B, CDC42BPB, NPAS2, RAI14, FNDC3A, ERC1, PTPN12, SENP5, PSD3, NT5DC1, OGDH, COMMD1, CCDC91, FLVCR1, GBE1, CACNA1D, CDC42BPA, NEK7, PDCD4, IQGAP2, ELOVL5, DCAKD, ACBD6, EIF4A3, MDM2,
ZBTB7A, UBR4, TNS3, RFX2, GALNT11, PLEKHA5, HLTF, FNDC3B, ABCC3, INAVA, NACA, RIC8B, DYNC1H1, PLXNA2, STAT3, EIF4G3, TRIM16, TALDO1, ANO6, TACC2, CUL3, ADAM17, RBFOX3, ACER3, RHPN2,
SSR1, SLC4A4, GALM, CEMIP, HDLBP, PATJ, PER2, PTGR1, KANTR, ZBTB20, CST3, UBE2K, TMSB10, ZMAT4, FBXL20, ZNF704, CLDN2, MCU, TNRC18, LGALS12, ARHGEF2, CNTN1, THSD7A, ZNF346, FAM20B,
AOPEP, RSL24D1, ANKRD30A, CYBA, WDR62, CYP20A1, TAOK1, SLC38A9, RIOK3, BRCA1, GRAMD1A, DCAF10, COL4A5, PLS3, PLS1, RABGAP1L, ZNF644, TRAF3, AFF1, RNF149, FUT8, ATP8B1, IREB2, VPS72, COPA,
EVI5, VCL, LUC7L, SHLD1, PRDX1, TBC1D8, ACOX1, GPX2, TMEM245, CMTM4, APP, PRPF3, YAP1, ATP5MC2, PTPN4, FGFR1, ANKRD13C, PARD3, AVPI1, JUP, AGTPBP1, SLCO3A1, H4C3, LRMDA, PALLD
